Organism: Homo sapiens
Source: Harmonizome dataset NIBR DRUG-seq U2OS MoA Box Gene Expression Profiles
Set type: drug perturbation
Association: gene-drug perturbation associations by differential expression of gene following drug perturbation
Measurement: gene expression by RNA-seq

Increased expression (3):
CEACAM16, PHPT1, C19orf33

Set: AA-35-QK71_0.1uM
Dose=0.1uM, Nepicastat, Dopamine-β-hydroxylase inhibitor targeting DBH (Novartis, 9796181)
Link: https://pubchem.ncbi.nlm.nih.gov/compound/9796181
